H2O2
Rattus norvegicus, PTMsigDB

Category: sites that change under a treatment, curated by PhosphoSitePlus

Proteins with sites that go up (9):
- P41350: Y14 up
- Src (SRC proto-oncogene, non-receptor tyrosine kinase): Y419 up; PMID 14970215, 18550549, 12226102
- Mapk1 (mitogen activated protein kinase 1): T183 up; Y185 up; PMID 16699171, 18378685
- Prkcd (protein kinase C, delta): T505 up; Y311 up; Y332 up; Y512 up; PMID 11381116, 18378685, 17956904, 14970215, 15961393, 18550549 and 2 more
- Mapk8 (mitogen-activated protein kinase 8): T183 up; Y185 up; PMID 12186877, 15855657, 22302822
- Cryab (crystallin, alpha B): S59 up; PMID 10995559, 11925435
- Stat1 (signal transducer and activator of transcription 1): Y701 up; PMID 11641425, 15659221
- Stat3 (signal transducer and activator of transcription 3): Y705 up; PMID 11641425, 15659221
- Mapk3 (mitogen activated protein kinase 3): T203 up; Y205 up; PMID 16699171, 18378685
